Organism: Mus musculus
Source: Enrichr library RNAseq Automatic GEO Signatures Mouse
Set type: genes differentially expressed between conditions of a GEO RNA-seq study

Up-regulated or higher (250):
2810408A11Rik, Abca1, Abcc6, Abhd17c, Acer2, Acss2, Adam10, Adarb1, Adcy6, Adprhl1, Aebp1, AIM1, Akap6, Aldh3a2, Ano1, Apoc1, Astl, Atoh8, B9d2, BC021767, Bcan, Bgn, Bmpr1a, C1s1, Ca2,
Cacna1a, Cacna1g, Cbarp, Cbfa2t3, Ccdc92, Ccm2l, Cdc25b, Cdkn1c, Cenpu, Cerk, Ckb, Clcf1, Cldn8, Clec1b, Col16a1, Col1a1, Col1a2, Col3a1, Cox4i2, Cpne4, Ctnnd2, Cttnbp2nl, Cux1, Cybrd1, Cyp3a44,
D430019H16Rik, D930048N14Rik, Daam2, Ddah2, Ddr1, Dennd3, Dlg4, Dmpk, Dnm1, Dpt, Dpyd, Dusp15, Dusp7, Ece1, Ednrb, Efs, Egfl6, Elfn1, Emp1, Entpd5, Epb41l1, Epha4, Eps8l1, Ermp1, Eva1a,
Eva1b, Eya2, F2r, Fbln2, Fbln5, Fgd2, Fgf2, Flvcr2, Fmnl2, Fndc4, Fxyd3, Galc, Galnt18, Gcgr, Gcnt2, Gimap8, Gm11214, Gm15043, Gm16285, Gm38392, Gm44131, GM9864, Gnb4, Golt1a, Grhl1,
Grin2b, Gss, H1f10, H2-DMb2, H2-Eb2, Hip1, Hoxa3, Hpcal1, Hpse, Hr, Hsbp1l1, Hspa2, Id1, Id2, Igfbp5, Ihh, Il16, Il17re, Inf2, Inpp5j, Jag2, Kazald1, Kcnf1, Kcnk3, Kiss1,
Kras, Krt7, Lad1, Lama2, Lamb3, Lpcat2, Ltbp3, Ly6c1, Ly6c2, Ly6g6e, Lzts2, Magi1, Mal, Map6, Mapk3, Mef2c, Mertk, Mmp2, Mnmip1, Mrc2, Mrpl14, Mycl, Myh7b, Myo18a, Myo3b,
N4bp3, Nab2, Nbeal2, Nol4l, Npr2, Nptx1, Nudt14, Olfm4, Olfml3, Id3, Orai2, P2rx2, P3h2, Papss2, Pdgfb, Pdlim3, Pgc, Pgk1, Pheta1, Pitpnm1, Plac1, Plaur, Porcn, Pot1a, Potefam3a,
Ppp1r18, Ppp1r1b, Ppp1r36, Ptp4a3, Rarres2, Rasd2, Rbpjl, Rcn3, Rnf149, Ror1, Rusc1, Saxo6, Scn3b, Scx, Sec14l4, Selenbp2, Sema6a, Serpinf1, Sh3pxd2b, Shh, Ski, Slamf9, Slc12a7, Slc16a11, Slc25a29,
Slc31a2, Slc44a2, Slc52a3, Slc9d1, Smad6, Smad7, Smad9, Smox, Sorcs2, Sox1, Sp100, Stk32a, Stk40, Sulf2, Susd2, Synm, Tafa4, Tbc1d8, Tc2n, Tcerg1l, Tcn2, Tgfb1, Tiam1, Timp3, Tle3,
Tmc7, Tmem150a, Tmem151a, Tmem54, Tmem63b, Tmem8b, Tmem91, Tppp3, Tspan15, Tspan18, Tub, Ugdh, Unc13c, Usp39, Vill, Vim, Wasf3, Wdr81, Wfikkn2, Wif1, Wnt11, Zbtb7c, Zeb2, Zfp503, Zfp618

Down-regulated or lower (249):
Tgif2 Pdia6 N4bp2l1 Sesn1 Hp Myh13 Tmem125 Cyp2b10 St6galnac2 Mpz Trf Rnase4 Zbtb10 Snd1 Arl6ip1 Higd1a Stmn1 Cd36 Rabggtb Cxcl16 Gars1 Cd200 Nnat Lrrc73 Arf4
Sms-ps Sp5 Chchd7 Nod1 Ica1 Shisa7 Rora Tmem213 2610028H24Rik Npm1 Spr Spink5 Nfkbiz Ppp1r3b Mdfic Patz1 Macc1 Zfp385b Acoxl Smoc2 Ttc7b Tspan2 Nupr1 Morc4 Ggcx
Abca17 Coq8b Calr Isyna1 Zfp647 Rmdn2 Glo1-ps Ntn5 Oma1 Abhd5 Gprasp2 Cyp2f2 Kcnk2 Pdlim1 Selenop Ift81 Alad Rab3ip Prrg3 Zwint Pafah2 Liph Gm6863 Cox6a2 Gjb6
Tmem51 Rab33b Cxcl15 Hnmt Gm15501 Dynlt1b Ahcyl2 Ces1d Jag1 Pctp Slc25a51 Ppp2r5e Camk2n1 Col6a2 Amigo1 Sord Manf Metrnl Mob3b Ralgapa2 Rabgef1 Aox3 Col23a1 Pou2af3 Yipf2
Lyz2 Rassf6 Shisa6 Cdh16 Lgi2 Sgms1 Tmem254 Hook2 1810010H24Rik AI182371 Ccnd2 Tle4 Nectin1 Slc16a1 Cdpf1 Vnn3 Dgkg Golph3l Fut2b Nucb2 Rerg Ttc38 Slc31a1 Epop Ipo13
Baiap2l1 Serpind1 Fgfbp1 Kcnj15 Npw mt-Nd2 Vps33b Zfp36l1 Cthrc1 Sema4f Vnn1 Hmgb2 Limk1 Ctsc Slc7a2 Hsp90aa1 Tmem163 Eif4h Dym Atp1b3 Cat Smyd5 Bub1 Pon1 Mgst1
Insig2 Mitf Slc10a6 Btd Scp2 Zfp772 Fut8 Hes2 Klhl33 Coq8a Selenos Snx21 Insig1 Zrsr2-ps1 Ppp1r1a Pnrc1 Hepacam Lrig1 Rbp4 Cilk1 Sall2 BC048403 Col6a1 Fam13a BC017158
C1galt1c1 Agmo Cept1 Plk2 Txlng Fabp12 C130074G19Rik Uap1 RP24-560O24.2 Dio3 Jade1 Fdft1 Bet1 Aqp5 Fbxo7 Mesp2 Bex4 Csf2 Acat3 Gc Rbms3 Gem Pi4k2b Tmem42 Ctps1
Cth Ccl21d Mob1b Slc19a3 Cdc42ep3 Acot2 Bmp3 Gzf1 Clpx Ugp2 Cpeb3 Tent5a Gmnc Vpreb3 P4ha1 Sftpa1 Cyp4v3 Il1r1 Cntfr Proz H2aj Bex1 Kcnk5 Entpd1 Tspan1
Fgd6 mt-Nd4 Mrps9 Tmprss4 Smim3 Tram1 Fam184a Atp6v0a4 Exosc7 Tmem171 Dap Ntf3 Hsp90b1 Nop10 Kctd1 Sftpd Eif3e Khk Slco4a1 Slc27a2 Oat Igfbp6 Atp6v1g1 Mt1

Set: Alveolar Type Constitutively Active-Bmpr1A GSE112431 1
Study: GSE112431
